Set: Ropivacaine (hydrochloride monohydrate)_NCI-H1573
Species: Homo sapiens
Database: Harmonizome dataset Tahoe Therapeutics Tahoe 100M Perturbation Atlas
Description: Ropivacaine (hydrochloride monohydrate) perturbation in NCI-H1573 cell line (Tahoe Therapeutics)
Set type: drug perturbation
Association: gene-drug perturbation associations by differential expression of gene following drug perturbation
Measurement: gene expression by RNA-seq

Increased expression (100):
- UBC (ubiquitin C)
- ASPH (aspartate beta-hydroxylase)
- ENO1 (enolase 1)
- HSP90B1 (heat shock protein 90 beta family member 1)
- GRAMD1B (GRAM domain containing 1B)
- LDHA (lactate dehydrogenase A)
- FAM13A (family with sequence similarity 13 member A)
- SMAD3 (SMAD family member 3)
- RPS27A (ribosomal protein S27a)
- ITGB1 (integrin subunit beta 1)
- THSD4 (thrombospondin type 1 domain containing 4)
- CEMIP (cell migration inducing hyaluronidase 1)
- SMYD3 (SET and MYND domain containing 3)
- CXCL8 (C-X-C motif chemokine ligand 8)
- SAMD4A (sterile alpha motif domain containing 4A)
- MT2A (metallothionein 2A)
- HSP90AB1 (heat shock protein 90 alpha family class B member 1)
- BCAR3 (BCAR3 adaptor protein, NSP family member)
- LANCL2 (LanC like glutathione S-transferase 2)
- SFPQ (splicing factor proline and glutamine rich)
- LAMC2 (laminin subunit gamma 2)
- ELL2 (elongation factor for RNA polymerase II 2)
- CTNNA1 (catenin alpha 1)
- DOCK1 (dedicator of cytokinesis 1)
- EMP1 (epithelial membrane protein 1)
- ITGA2 (integrin subunit alpha 2)
- PITPNC1 (phosphatidylinositol transfer protein cytoplasmic 1)
- AHNAK (AHNAK nucleoprotein)
- STC1 (stanniocalcin 1)
- ABL2 (ABL proto-oncogene 2, non-receptor tyrosine kinase)
- HSP90AA1 (heat shock protein 90 alpha family class A member 1)
- CYP24A1 (cytochrome P450 family 24 subfamily A member 1)
- SLTM (SAFB like transcription modulator)
- CANX (calnexin)
- FLNB (filamin B)
- MYOF (myoferlin)
- ARRDC3 (arrestin domain containing 3)
- TXNRD1 (thioredoxin reductase 1)
- LAMA4 (laminin subunit alpha 4)
- TES (testin LIM domain protein)
- DYNC1H1 (dynein cytoplasmic 1 heavy chain 1)
- TPM3 (tropomyosin 3)
- DDX5 (DEAD-box helicase 5)
- NAP1L1 (nucleosome assembly protein 1 like 1)
- ATP11A (ATPase phospholipid transporting 11A)
- NIPBL (NIPBL cohesin loading factor)
- PRRC2C (proline rich coiled-coil 2C)
- ETS1 (ETS proto-oncogene 1, transcription factor)
- MKNK2 (MAPK interacting serine/threonine kinase 2)
- NPAS2 (neuronal PAS domain protein 2)
- CTNND1 (catenin delta 1)
- ZC3H11A (zinc finger CCCH-type containing 11A)
- PCBP2 (poly(rC) binding protein 2)
- LOC112694756 (uncharaterized LOC112694756)
- TRAPPC9 (trafficking protein particle complex subunit 9)
- SON (SON DNA and RNA binding protein)
- XRN2 (5'-3' exoribonuclease 2)
- GIGYF2 (GRB10 interacting GYF protein 2)
- EIF4A2 (eukaryotic translation initiation factor 4A2)
- SEPTIN10 (septin 10)
- ZNF638 (zinc finger protein 638)
- PDIA4 (protein disulfide isomerase family A member 4)
- KRT18 (keratin 18)
- EEF2 (eukaryotic translation elongation factor 2)
- ARHGAP21 (Rho GTPase activating protein 21)
- RBM25 (RNA binding motif protein 25)
- DSCAM (DS cell adhesion molecule)
- DDX17 (DEAD-box helicase 17)
- DNAJC5 (DnaJ heat shock protein family (Hsp40) member C5)
- OGA (O-GlcNAcase)
- GCLC (glutamate-cysteine ligase catalytic subunit)
- P4HA1 (prolyl 4-hydroxylase subunit alpha 1)
- BRWD1 (bromodomain and WD repeat domain containing 1)
- IMMP2L (inner mitochondrial membrane peptidase subunit 2)
- DOCK5 (dedicator of cytokinesis 5)
- CAV1 (caveolin 1)
- TRIO (trio Rho guanine nucleotide exchange factor)
- NF1 (neurofibromin 1)
- PTK2 (protein tyrosine kinase 2)
- SPDYA (speedy/RINGO cell cycle regulator family member A)
- ATP2B1 (ATPase plasma membrane Ca2+ transporting 1)
- DOCK4 (dedicator of cytokinesis 4)
- GNAI3 (G protein subunit alpha i3)
- YBX3 (Y-box binding protein 3)
- PGK1 (phosphoglycerate kinase 1)
- SHANK2 (SH3 and multiple ankyrin repeat domains 2)
- AKAP12 (A-kinase anchoring protein 12)
- CALR (calreticulin)
- HSPA8 (heat shock protein family A (Hsp70) member 8)
- JUN (Jun proto-oncogene, AP-1 transcription factor subunit)
- GBE1 (1,4-alpha-glucan branching enzyme 1)
- MED13 (mediator complex subunit 13)
- CUL4A (cullin 4A)
- TOP1 (DNA topoisomerase I)
- YWHAZ (tyrosine 3-monooxygenase/tryptophan 5-monooxygenase activation protein zeta)
- MYH9 (myosin heavy chain 9)
- NGLY1 (N-glycanase 1)
- KRT7 (keratin 7)
- JMJD1C (jumonji domain containing 1C)
- FOXP1 (forkhead box P1)

Decreased expression (100):
EGFR, FTH1, RPL35A, ERO1A, RPS6, FTL, EGR1, RPS8, GAPDH, RPLP1, RPS25, PTMA, RPL34, CEACAM5, PDLIM5, PTPRM, TPT1, INTS6, IGFBP3, RPS23, S100A10, CST3, ZSWIM6, CAPZA2, LRP1B,
WASF2, EIF1, PKM, AKR1C1, RPL31, RPS27, TMTC2, SCD, TMSB10, RPL11, GNAS, PATJ, VOPP1, S100P, RPS29, HERC4, HMGA1, PHLDB2, RPS13, SEMA3C, KDM3B, SPIRE1, NTN4, UBE2B, CES1,
HOMER1, B2M, RAB7A, MAML2, RPS14, TNS3, GPRC5A, MAGT1, RPL37A, CDK2AP2, AGR2, NDRG1, RPS19, RPL37, CATSPERB, TRAF3, KPNB1, RPS17, GULP1, KIAA1217, ASH1L, CPE, RPL36, NSUN6, FRY,
RAB10, RPLP2, RPL7, RPS11, MCTP1, NABP1, MAP3K13, MGAT4C, BMPR2, RPS21, TAPBP, HDAC9, RBCK1, VEGFA, MAP1LC3B, CAMK2D, ACTG1, ROBO1, EPS8, AP1S3, RPL5, STAT1, FBXO11, SCEL, BAIAP2L1
